BRD-K65259629
Homo sapiens, Harmonizome dataset LINCS L1000 CMAP Chemical Perturbation Consensus Signatures

Set type: small molecule perturbation
Association: gene-small molecule associations by differential expression of gene following small molecule perturbation
Measurement: gene expression by L1000 assay

Increased expression (219):
MGST2, PHKA1, DNMT1, PTPRF, PYCR1, EXT1, GRAMD1B, IGFBP3, RHPN1-AS1, ADAT1, ADAM5, FUT9, ASTN1, CFAP44, SH3BGRL, HLCS, RBM47, KIAA0753, MT3, KRT32, PRKACA, MPHOSPH6, NEU3, STX4, ARNT2,
CD44, CTLA4, C22orf46P, DGKG, TPD52L1, PEG3, POM121L9P, CD1B, OXTR, CBY1, PTPRJ, ATP1B2, HIPK2, PEX11A, DOCK10, RNPEP, TCP10L3, FOXL2, PLP2, ARHGEF26, ZNF74, HSPB1, SLCO1C1, NUPR1, ATP8B4,
UCP1, LIMCH1, RAB25, CA9, HLA-DRB6, HLA-DMA, NUP62CL, PDAP1, NDRG2, BAIAP3, OAZ3, LINC01278, ZNF227, EGLN3, SLC20A2, SMARCD2, NAGK, TMEM134, NBPF10, MBTPS2, CBS, CCNO, SORCS3, FABP7, TMEM147-AS1,
CD1E, GRIA1, KLHL12, GABRB1, BCO1, IFNA14, GABBR2, SCPEP1, TKFC, PAFAH2, FKBP4, GABBR1, PTPRK, ACSM3, IQSEC2, KMO, RNASET2, SFMBT1, SNF8, KRT19, RND2, CCL23, MECR, ZNF750, P2RY1,
PTGES3, TUBBP5, CLEC4M, RPS6KA6, P3H2, WNT5B, HLA-DPA1, AP1M2, PIK3R2, IL23A, KLHDC8A, OGDH, COMT, KCNE2, FAM90A1, PLA2G5, FAM86C1P, GAS6, TSHR, CYP21A2, GGA2, GBE1, MANBA, KCNN3, KCNN2,
HMGN1, KCNJ6, LRRC37A4P, RTL8A, TRPM8, MACROH2A1, MYBPC1, EFNA4, GLIPR1, HEBP2, ADAMTS6, HOMER3, TRIM45, ZSCAN9, TTLL7, MFSD6, RPE65, SMG9, FCGBP, POLR1HASP, ARRB2, ZNF480, CIITA, ZNF177, SLC2A11,
ATG7, ANKEF1, FAT1, BTNL2, GSTT2, TPTE, RAD23B, A4GNT, DLG3, MKS1, FGF5, ACTR3B, GPR37, CD59, DNMT3L, NETO2, CD1A, KCNJ10, AP3S2, GLOD4, SNRPN, GDF3, PPP1R3C, CACNG2, GRAMD2B,
ST8SIA4, MYOC, COLEC10, SUSD4, CLDN7, HNRNPH1, C2CD3, ACADVL, AQP3, KRT76, CD4, CHCHD2, TCIRG1, UBE2I, SHC1, LGALS9, REPIN1, TRADD, TP53AIP1, PEA15, TAS2R3, PCDHB1, AP1B1, ZNF253, PIEZO1,
MLYCD, CADM4, GPR15, ZNF280A, SIDT1, HLA-DMB, TACR2, PGAP4, POLDIP3, FAM114A1, MED15, BCKDK, DGKE, ERMAP, PITX1, RIC3, FBXO38, SLITRK2, KPNA1

Decreased expression (167):
SEM1, TNFAIP6, CCN4, EPYC, F2RL1, HSD11B1, TTR, PTPRD, RDH14, PPP1R16B, PPP2R2A, SOCS2, MFAP4, APOA2, IGF1, MRPS31, GUCY1B1, FBLN5, FAT4, HP, AOC1, NUDT4, COL5A2, ZCCHC24, GPR153,
FZD1, MMP2, IL33R, CCDC69, TGFB3, DCN, DDN, HPD, PDE1A, FBLN2, HOMER1, CDO1, PTGDS, COL16A1, TMEM176A, CCN2, SERPINC1, CAMKK2, CTSK, FGL1, ADIRF, NR1I2, FAM110B, ARG1, PTGIS,
CRISPLD2, LAMC2, XPNPEP2, ASPN, SHLD2, TEK, KCNIP2, CCDC25, GALNT1, GALNT6, FKBP1B, LRRC20, CSF3, EPHA3, SOWAHC, IL18R1, ATP7B, KANK3, BATF3, SAR1A, PLXNC1, MXRA7, HACL2, FRMD4B, PBK,
DACT1, TUBB2B, CPN2, CDK17, EGFL6, PLAGL2, CXCL6, COL14A1, RGS14, BIN3, P3H1, RNF4, F11R, DYNLL1, SH3PXD2A, CORO2B, PCK1, CES1, ORM1, AFF2, PDGFRA, NINJ2, APOC3, TMEM176B, MATN3,
SOD3, MMD, BEST1, ENTPD4, FLRT2, LRRC32, COL5A1, CBLB, IFT25, EPHA4, HBQ1, COMP, CCT7, OGDHL, LMCD1, BHMT2, ASXL1, FKBP14, RPS6KA3, AMBP, SERPINF1, IBA57, DSC2, LY6G6D, ANGEL2,
LIN7A, SELP, HTR2B, CH25H, KBTBD2, C1QTNF3, UBE2N, SELE, FABP4, KCMF1, EXOSC10, CLDN1, NPHS2, CEP162, KHDRBS3, ZNF423, AMPH, SULT1C2, TNFRSF10B, CD79B, SYNE1, APOA1, CHD7, IL22, TTC27,
SLC44A4, ATP8A1, GAS7, NPHS1, RNF144A, PHC2, ANXA3, RAP2A, EGR4, ALDH1A3, COL2A1, SERPING1, FRZB, YPEL1, RNF44, OASL, CEACAM5
